Gene list: CRCGN010_HEPG2_24H:D14
Species: Homo sapiens
Database: Harmonizome dataset Carcinogenome Chemical Perturbation Carcinogenicity Signatures
Description: dioxane 20.4 um perturbation at 24 h in HEPG2 (Carcinogenome)
Set type: small molecule perturbation
Association: gene-small molecule perturbation associations by differential expression of gene following small molecule perturbation
Measurement: gene expression by L1000 assay

Increased expression (30):
- CHMP6 (charged multivesicular body protein 6)
- LCN2 (lipocalin 2)
- MAP7 (microtubule associated protein 7)
- MLLT11 (MLLT11 transcription factor 7 cofactor)
- CXCL2 (C-X-C motif chemokine ligand 2)
- CSK (C-terminal Src kinase)
- MBTPS1 (membrane bound transcription factor peptidase, site 1)
- NR1H2 (nuclear receptor subfamily 1 group H member 2)
- STIMATE (STIM activating enhancer)
- EVL (Enah/Vasp-like)
- DYNLT3 (dynein light chain Tctex-type 3)
- DIPK1A (divergent protein kinase domain 1A)
- POLE2 (DNA polymerase epsilon 2, accessory subunit)
- PRR15L (proline rich 15 like)
- DYRK3 (dual specificity tyrosine phosphorylation regulated kinase 3)
- RBKS (ribokinase)
- HMOX1 (heme oxygenase 1)
- PLSCR3 (phospholipid scramblase 3)
- CEP57 (centrosomal protein 57)
- VRK2 (VRK serine/threonine kinase 2)
- IKZF1 (IKAROS family zinc finger 1)
- PPARG (peroxisome proliferator activated receptor gamma)
- STXBP2 (syntaxin binding protein 2)
- UBE2A (ubiquitin conjugating enzyme E2 A)
- MCUR1 (mitochondrial calcium uniporter regulator 1)
- MARCKSL1 (MARCKS like 1)
- BBOF1 (basal body orientation factor 1)
- SPATS2 (spermatogenesis associated serine rich 2)
- PACSIN3 (protein kinase C and casein kinase substrate in neurons 3)
- RPA3 (replication protein A3)

Decreased expression (38):
- IARS2 (isoleucyl-tRNA synthetase 2, mitochondrial)
- TLR4 (toll like receptor 4)
- SLC35F2 (solute carrier family 35 member F2)
- KDM3A (lysine demethylase 3A)
- MAPK13 (mitogen-activated protein kinase 13)
- PCNA (proliferating cell nuclear antigen)
- HERPUD1 (homocysteine inducible ER protein with ubiquitin like domain 1)
- NUP85 (nucleoporin 85)
- LSM5 (LSM5 homolog, U6 small nuclear RNA and mRNA degradation associated)
- OXA1L (OXA1L mitochondrial inner membrane insertase)
- CDKN1B (cyclin dependent kinase inhibitor 1B)
- ZNF274 (zinc finger protein 274)
- DNAJA3 (DnaJ heat shock protein family (Hsp40) member A3)
- TXNRD1 (thioredoxin reductase 1)
- ZNF586 (zinc finger protein 586)
- DDX3Y (DEAD-box helicase 3 Y-linked)
- TRAPPC3 (trafficking protein particle complex subunit 3)
- RNF167 (ring finger protein 167)
- RRP12 (ribosomal RNA processing 12 homolog)
- ZDHHC6 (zDHHC palmitoyltransferase 6)
- GGA3 (golgi associated, gamma adaptin ear containing, ARF binding protein 3)
- LOXL1 (lysyl oxidase like 1)
- MED31 (mediator complex subunit 31)
- TMEM94 (transmembrane protein 94)
- TIMM9 (translocase of inner mitochondrial membrane 9)
- HMGCS1 (3-hydroxy-3-methylglutaryl-CoA synthase 1)
- KANSL3 (KAT8 regulatory NSL complex subunit 3)
- TRIB3 (tribbles pseudokinase 3)
- CAMK1 (calcium/calmodulin dependent protein kinase I)
- LCE2B (late cornified envelope 2B)
- LIM2 (lens intrinsic membrane protein 2)
- ADAM9 (ADAM metallopeptidase domain 9)
- KPLCE (KPRP N-terminal and LCE C-terminal like protein)
- H3-4 (H3.4 histone, cluster member)
- ZFR2 (zinc finger RNA binding protein 2)
- ZNF780A (zinc finger protein 780A)
- LOC128966601 (pyruvate dehydrogenase phosphatase regulatory subunit, mitochondrial-like)
- NCKAP1 (NCK associated protein 1)
